Gene list: LINC00517-ASO_G0259091_AD_04-DEGs
Species: Homo sapiens
Database: Enrichr library FANTOM6 lncRNA KD DEGs
Set type: genes differentially expressed after knockdown, knockout, mutation or overexpression of the named gene
Resource: https://fantom.gsc.riken.jp/6/

Down-regulated or lower (14):
LINC00517 P4HA1 MACROD1 FAM91A1 PHF11 INPPL1 TRPA1 LYAR PHF10 AUH MBOAT1 MRNIP EOLA1-DT DCBLD2
